Organism: Homo sapiens
Source: Harmonizome dataset CM4AI KOLF21J CRISPRi Gene Perturbation Atlas
Set type: gene perturbation
Association: gene-gene perturbation associations by differential expression of gene A following perturbation of gene B
Measurement: gene expression by RNA-seq

Increased expression (69):
CRYBG2, BRAT1, TECPR2, SPDYE1, LIPE, DRC9, CRAT, PAK1, PRKCZ, P2RY1, SPAG16, CFL2, KEAP1, RHOF, HAVCR2, TCF7L1, STRIP2, CGNL1, COG7, CCDC194, H2AC12, ACTMAP, MINDY4, PDE4D, GORAB,
PPP1R16A, DNAJC30, ZSCAN30, XKR4, FAM228B, FBXO22, ZFP1, HNRNPA1L2, TRPV4, VPS13C, TTYH2, APBA3, AVPI1, TM7SF2, GRK4, DGCR8, DCAF4, CSRNP2, C15orf61, ACY1, AGAP1, GPC6, MPC1, ZNF675, C5orf15,
IL34, ADGRV1, ICA1L, DCAF15, CLASP2, SNTG1, RAPGEFL1, PKN3, PDGFD, SEC31B, ECM2, FZD6, PRKG1, GBA2, DDX31, APP, SRPK2, NELFCD, TRIT1

Decreased expression (135):
- ATL3 (atlastin GTPase 3)
- SLCO1A2 (solute carrier organic anion transporter family member 1A2)
- ZNF565 (zinc finger protein 565)
- MZT1 (mitotic spindle organizing protein 1)
- LRSAM1 (leucine rich repeat and sterile alpha motif containing 1)
- TBC1D14 (TBC1 domain family member 14)
- GRIPAP1 (GRIP1 associated protein 1)
- METTL17 (methyltransferase like 17)
- STXBP4 (syntaxin binding protein 4)
- XRN1 (5'-3' exoribonuclease 1)
- ARHGEF40 (Rho guanine nucleotide exchange factor 40)
- GOLGA2 (golgin A2)
- ADAT1 (adenosine deaminase tRNA specific 1)
- SGO2 (shugoshin 2)
- CRIPT (CXXC repeat containing interactor of PDZ3 domain)
- ZER1 (zyg-11 related cell cycle regulator)
- CADPS (calcium dependent secretion activator)
- EIF2B5 (eukaryotic translation initiation factor 2B subunit epsilon)
- ZNF780A (zinc finger protein 780A)
- RACGAP1 (Rac GTPase activating protein 1)
- RIT1 (Ras like without CAAX 1)
- GRHL2 (grainyhead like transcription factor 2)
- CDH7 (cadherin 7)
- RPUSD2 (RNA pseudouridine synthase domain containing 2)
- C1orf50 (chromosome 1 open reading frame 50)
- RPL30 (ribosomal protein L30)
- ALDH16A1 (aldehyde dehydrogenase 16 family member A1)
- ATN1 (atrophin 1)
- NEU3 (neuraminidase 3)
- CNN1 (calponin 1)
- TES (testin LIM domain protein)
- LEPR (leptin receptor)
- CTR9 (CTR9 component of Paf1/RNA polymerase II complex)
- UHMK1 (U2AF homology motif kinase 1)
- PRICKLE1 (prickle planar cell polarity protein 1)
- IFI27L2 (interferon alpha inducible protein 27 like 2)
- TMEM47 (transmembrane protein 47)
- GPCPD1 (glycerophosphocholine phosphodiesterase 1)
- ANO5 (anoctamin 5)
- FSAF1 (40S small subunit processome assembly factor 1)
- SLC1A6 (solute carrier family 1 member 6)
- COL24A1 (collagen type XXIV alpha 1 chain)
- AK5 (adenylate kinase 5)
- EFNB1 (ephrin B1)
- WASHC5 (WASH complex subunit 5)
- LNPK (lunapark, ER junction formation factor)
- RELCH (RAB11 binding and LisH domain, coiled-coil and HEAT repeat containing)
- BLTP3B (bridge-like lipid transfer protein family member 3B)
- LY6E (lymphocyte antigen 6 family member E)
- SPC24 (SPC24 component of NDC80 kinetochore complex)
- POMK (protein O-mannose kinase)
- WDR36 (WD repeat domain 36)
- MBD4 (methyl-CpG binding domain 4, DNA glycosylase)
- ZBTB17 (zinc finger and BTB domain containing 17)
- SERTAD1 (SERTA domain containing 1)
- LRP1B (LDL receptor related protein 1B)
- LRP12 (LDL receptor related protein 12)
- ZBTB10 (zinc finger and BTB domain containing 10)
- FGFBP3 (fibroblast growth factor binding protein 3)
- OXLD1 (oxidoreductase like domain containing 1)
- MOCOS (molybdenum cofactor sulfurase)
- ANAPC11 (anaphase promoting complex subunit 11)
- IFTAP (intraflagellar transport associated protein)
- ZBTB37 (zinc finger and BTB domain containing 37)
- RAD21 (RAD21 cohesin complex component)
- ZC3H6 (zinc finger CCCH-type containing 6)
- HSPG2 (heparan sulfate proteoglycan 2)
- SCRN3 (secernin 3)
- ZNF621 (zinc finger protein 621)
- MALT1 (MALT1 paracaspase)
- DVL3 (dishevelled segment polarity protein 3)
- NOP2 (NOP2 nucleolar protein)
- R3HCC1L (R3H domain and coiled-coil containing 1 like)
- CD83 (CD83 molecule)
- ZNF429 (zinc finger protein 429)
- LIN7C (lin-7 cell polarity scaffold C)
- C8orf88 (chromosome 8 open reading frame 88)
- MMAB (metabolism of cobalamin associated B)
- C8orf34 (chromosome 8 open reading frame 34)
- ALDH3A2 (aldehyde dehydrogenase 3 family member A2)
- CDIPT (CDP-diacylglycerol--inositol 3-phosphatidyltransferase)
- CTSL (cathepsin L)
- FERMT2 (FERM domain containing kindlin 2)
- IGSF8 (immunoglobulin superfamily member 8)
- CDCA5 (cell division cycle associated 5)
- EPG5 (ectopic P-granules 5 autophagy tethering factor)
- SLC8A1 (solute carrier family 8 member A1)
- NTNG1 (netrin G1)
- RPP21 (ribonuclease P subunit p21)
- B3GNT7 (UDP-GlcNAc:betaGal beta-1,3-N-acetylglucosaminyltransferase 7)
- NMNAT2 (nicotinamide nucleotide adenylyltransferase 2)
- CTIF (cap binding complex dependent translation initiation factor)
- ZNF891 (zinc finger protein 891)
- ACTR8 (actin related protein 8)
- CCDC86 (coiled-coil domain containing 86)
- CORO7 (coronin 7)
- CEP41 (centrosomal protein 41)
- SNX19 (sorting nexin 19)
- NMU (neuromedin U)
- LOXL2 (lysyl oxidase like 2)
- TRIB1 (tribbles pseudokinase 1)
- GPATCH3 (G-patch domain containing 3)
- LMBRD2 (LMBR1 domain containing 2)
- LPIN2 (lipin 2)
- NIF3L1 (NGG1 interacting factor 3 like 1)
- ZNF592 (zinc finger protein 592)
- MTFP1 (mitochondrial fission process 1)
- VRK3 (VRK serine/threonine kinase 3)
- MIDEAS (mitotic deacetylase associated SANT domain protein)
- XPNPEP3 (X-prolyl aminopeptidase 3)
- ADPRS (ADP-ribosylserine hydrolase)
- KLHL12 (kelch like family member 12)
- RPS6KA5 (ribosomal protein S6 kinase A5)
- RSKR (ribosomal protein S6 kinase related)
- ANO2 (anoctamin 2)
- SLC25A43 (solute carrier family 25 member 43)
- ECD (ecdysoneless cell cycle regulator)
- SYT6 (synaptotagmin 6)
- FAM120C (family with sequence similarity 120 member C)
- ZNF813 (zinc finger protein 813)
- RDH14 (retinol dehydrogenase 14)
- FHL2 (four and a half LIM domains 2)
- VPS36 (vacuolar protein sorting 36 homolog)
- TTI2 (TELO2 interacting protein 2)
- CUL2 (cullin 2)
- IER5 (immediate early response 5)
- RAD1 (RAD1 checkpoint DNA exonuclease)
- RNF144A (ring finger protein 144A)
- SHKBP1 (SH3KBP1 binding protein 1)
- ODF2L (outer dense fiber of sperm tails 2 like)
- CHTOP (chromatin target of PRMT1)
- AKR7A2 (aldo-keto reductase family 7 member A2)
- RAB22A (RAB22A, member RAS oncogene family)
- CD99 (CD99 molecule (Xg blood group))
- MAVS (mitochondrial antiviral signaling protein)

Gene list: PLRG1
pleiotropic regulator 1. This gene encodes a core component of the cell division cycle 5-like (CDC5L) complex. The CDC5L complex is part of the spliceosome and is required for pre-mRNA splicing. The encoded protein plays a critical role in alternative splice site selection. Alternatively spliced transcript variants encoding multiple isoforms have been observed for this gene. [provided by RefSeq, Jan 2011] (NCBI Entrez Gene Database, 5356)
